# Valproic Acid-850 mg/kg in Water-Rat-Bone marrow-3d

Organism: Rattus norvegicus
Source: Enrichr library DrugMatrix
Set type: genes differentially expressed in rat or human cells and tissues after a compound
Resource: https://ntp.niehs.nih.gov/drugmatrix/

Up-regulated or higher (321):
Acta2, Adora3, Rhoc, Ghdc, Pip5k1c, Grn, Psmc2, Katnbl1, Pabir1, Babam2, Khk, Pgls, Tacr1, Raly, Limd2, Emc6, Atp5mf, Man2c1, Copz1, Irf9, Pfdn1, Arf5, Sod1, Tuba1b, Capn15,
Stip1, Pglyrp1, Cggbp1, Pycard, Cox7b, Psma5, Calm2, Popdc2, Myh9, Nrbp1, Farsb, Rps5, Nlgn2, Uqcrh, Prdx1, Fcnb, Mgat1, Ppm1f, Ywhag, Nfe2, Hrk, Dpf1, Rps6, Lrba, Mmp2,
Psmc4, Hnrnpa1, Ppp2r1b, Rpl35a, Ndufb10, Pcna, Pcsk7, Aurkb, Atp1a3, Pkd2, Ccng1, Cndp1, Pld2, Nme2, Dek, Nop53, Selenbp1, Asxl1, Smad5, Smim14, Eif4a1, Pecr, Abi1, Rpl29, Myl11,
P2rx2, Hspa8, Ccl6, Atp1b3, Eif3h, Rpl10a, C1qa, Psmd11, Vma22, Adra1b, Nedd4l, Slc6a18, Glod5, Alox5ap, Rps15, Lamp1, Cfl1, Rps17, Ifit1, Chst10, Selenow, Map2k5, Psmb3, Eif2s2, Chd4,
Pnp, Spon2, Pgam1, S100b, Ccr5, Hemgn, Vipr1, Cotl1, Ibsp, Hspe1, Hrg, Baat, Micos10, Nxt1, Serpina3m, Vsir, Pnrc2, Atp5mc2, Npm1, Psma6, Canx, Fermt3, Fech, Ckm, Slc7a7,
Hal, Nkg7, Abtb2, Selenof, S100a4, Mrps5, Lcp1, Ahcy, Atp5f1a, Dohh, Atp5f1d, Nptxr, Cenpt, Srgn, Rpsa, Pdcd6ip, Prpsap2, Usp2, Plac8, Pts, Cyp1b1, Lsm5, Araf, Ybx1, Pklr,
Rrp7a, Rack1, Mgat3, Dctpp1, Psmb10, Bsg, Ewsr1, Clcn1, Ctsz, Hmga2, Manf, Eef1e1, Cmtm7, Taldo1, Pgk1, Il2rg, Hnrnpf, Pola2, Smim7, Nsa2, Prf1, Map2k1, Eif2s1, Hspa5, Psme1,
Slk, Psmb7, Rpl32, Vps51, Eif4e2, Tln1, Psma1, RBMXRT, Rps19, Dnmt1, Clta, Lage3, Slpi, Scarb1, Atp5po, Abcb6, Bri3, Samm50, Cd37, Inpp5d, Eef1g, Hmbs, Klf4, Serp1, Atp5f1c,
Copa, Cd53, Snrpa, Dapk1, Foxn3, RT1-Da, Ostf1, Orm1, Ppp1ca, Ddx39a, RT1-DMb, Banf1, Dusp2, Tmed2, Faap24, Akr1a1, Alox15, Ppp4r3a, Arhgdib, Bex3, Vcam1, Capg, Ppp1cb, Ran, Bloc1s2,
Srm, Shmt2, C1qb, Mgst1, Rps8, Src, Rpl10, Foxa3, Mag, Wipf1, Tspan8, Cd63, Tnni2, Rps10, Cox5a, Hp, Dynll1, Papss1, Hmgb1, Prelid1, Ctss, Psmd3, Scn4a, Zfx, Acly,
Arpc1b, Cnpy3, Copb2, Med1, Gldc, Ppp1cc, Dstn, H2az2, Gstp1, C1qc, P4hb, Serpini2, Akap4, Dhrs1, Tp53, Lyz2, Ptpn7, Smco4, Tmem14c, Acta1, Sh2b1, Sars1, H2ax, Lsm3, Hdac1,
Ctse, Ncoa3, Bola3, Kcna2, Trim28, RGD1561181, Fth1, Gsta2, Mdh2, Mbd3, Thpol1, Mrpl18, Ubqln4, Asic3, Sh3bgrl3, Sec11a, Pilrb2l2, Isca2, Slc25a3, Hopx, Dusp7, Lgals3, Rai14, Fbxl5, Kmt2b,
Alpk3, Rbm3, Ldhal1, Rnaset2, Gabarap, Rab5if, Gda, Prg2, Snw1, Cope, Ssr2, Inhbe, Tnf, Il16, Rps7-ps20, Wdr83os, Ppp1r18, Vim, Pcyt1a, Pcmtd2, Qki

Down-regulated or lower (279):
Tpm2, LOC685548, Tagln2, Ube2b, Mrps35, Capn7, Cdh1, Prc1, Auh, Bud31, Dennd4b, LOC366772, Rfc1, Amfr, Prkd3, Ddi2, Als2cl, Baz1b, Sptlc1, S100a9, Cib1, Mki67, Cops6, Rraga, Kmt5c,
Pan3, Flna, Tmem256, Larp7, Urod, Skap2, Adi1, Atp5mc3, Prdx2, Rgs12, Abcb10, Notch2, Larp4b, Hbs1l, Ubl3, Sod2, Tpt1, Col9a2, Rsad2, Gnb1, Serbp1, Ywhah, Prmt2ip, Tada1, Bcas2,
Psma4, Gpcpd1, Ttc13, Brd7, Prcc, Clk4, Mpp1, Haus4, Rpl6, Rpl12, Rassf5, Axin1, Mknk1, Mybl2, Rasa3, Minpp1, Pacc1, Acyp1, Txn1, Cdv3l1, Btbd1, Msl2, Cops4, Ip6k1, Rrm1,
Tmcc2, Tomm22, Cln6, Lrrfip1, Gata1, Txnip, Ankrd13c, Rbm39, Cpeb4, Tyrobp, Marchf6, Usp32, LOC100912041, Clk3, Ncbp1, Pik3cd, Dync1li2, Nek9, Rnf19a, Rpia, Fbxo9, HIAT1, Rmnd5a, Dhx38, Ccdc47,
Slc40a1, Dnajc9, Mrfap1, Memo1, Prr14, Commd8, Lcn2, Stk10, Rbpms2, Brpf1, Usp33, Tspan3, Gpsm3, Wdr1, Lyl1, Zfand6, Afg3l2, Anp32e, Kat2b, Atg16l1, Wdr13, RGD1564906, Jak3, Cbln2, B3GNT1,
Arrb2, Ptafr, Pcolce, Ubr7, Rfc3, Fbxw5, Lig4, Mier1, Zc3h7a, Kgd4, Abt1, Cisd1, Cdr2, Ptpn6, Med25, Ndufa5, Fancd2, Lsp1, Tmed9, Lypla2, Hmgb2, Tmem11, Smc3, Vdac2, Tcp11l2,
Col1a1, Cnot10, Tcp1, Kmt2c, Mkrn1, Cic, Rnf10, Col6a3, Snx5, Tubb4b, Ctla2a, Fip1l1, Pgap6, Kel, Anxa1, Rbm17, Trappc13, Carhsp1, Nudt21, Ctnnal1, Bnip3l, Hnrnpm, Stmn1, Hip1r, Mrps12,
Cdc50a, Eif5, Nap1l4, Sparc, Ypel4, Ttyh3, Tfrc, Tprg1l, Tardbp, Mrpl28, Racgap1, Gpnmb, Rbm8a, Rbbp6, Jchain, Fgl2, Dennd5a, Diaph1, Imp4, Ikzf5, Hprt1, Ythdf1, Slc30a9, Prph, Pcbp1,
Pum3, Kntc1, Cdk1, Mcm4, Gbe1, Tjap1, Kifc1, Tmpo, Ankrd10, Stk38, LOC120102456, Fcna, Btg2, Prpf39, Yju2b, Atg101, H1f0, Ccni, Cdkn2c, Pacsin2, Rpl23, Gpsm2, Atosb, Arl2bp, Alas2,
Top1, Nup210, Spp1, Prpf38b, Zfp644, Fam117a, Tm9sf2, Sdcbp, Tmem50a, Fam193b, Rsrc2, Atp6ap2, Ptpn11, Sf3b2, Kif15, Hnrnpk, Nsun2, Lig1, Col10a1, Unc93b1, Taf4, Psme4, St3gal6, Pnrc1, Cul3,
LOC690109, Xpo1, Tmod3, Zfp36l1, Uhrf2, Pip4k2a, Rps11, Mthfd2, Smap2, Stradb, Gle1, Zfc3h1, Uba2, Wbp2, Tnc, Rbbp7, Arhgap11a, Acsl4, Xpo7, Ddx54, Fbxo7, Fam98a, Hmgn1, Itpa, Cdc45,
Ndufb8, Fundc1, Ypel3, Nfe2l2
